# GSE149468 Fasting-22Hrs Mm Stomach

Organism: Homo sapiens
Source: Enrichr library Diabetes Perturbations GEO 2022
Set type: genes differentially expressed in disease samples or models against controls
Resource: https://appyters.maayanlab.cloud/#/Gene_Expression_T2D_Signatures

Up-regulated or higher (162):
ABO ADIPOQ ALB ALDOB ALOX15 ALPI AMBP ANKS4B APOA5 AQP5 AUNIP B3GALT5 BANK1 BMP8A BTLA C8A C9 CAPSL CCK CCNB1 CDC25C CDH17 CELA1 CELA2A CELA3B
CFHR2 CFTR CHST4 CIDEB CLCA1 CLDN2 CLDN24 CNTNAP4 COMP CPA1 CPA2 CPS1 CTRB1 CTRL CYBRD1 DDIAS DMBT1 EFCAB11 EME1 ERICH5 ERMN F10 F12 F5 FABP1
FABP2 FAM47E FCGBP FCRL1 FEV FGA FGB FMR1NB GABBR2 GAST GCG GLP1R GNAT3 GOLT1A GP2 GPA33 GSTM3 HAPLN4 HGD HNF4G HPD HPDL HPX HRG HSD11B2
HSD17B13 HSF2BP IAPP ITK JAKMIP2 JCHAIN KCNE3 KCNH3 KCNJ5 KLK1 KLRG1 KMO KNG1 KRT20 KRT32 KRT6A KRT7 LEAP2 LEP LINGO3 LMX1A LRCH4 LYPD1 MALRD1 MASP2
MGAM MMP3 MUC4 MYB MYH13 MYO7B NAPSA NKX6-3 NLRP6 NPC1L1 ONECUT3 PAH PARPBP PDX1 PEMT PIH1D2 PKLR PLA2G5 PLD5 PLG PLIN1 PNLIP PON1 POU2AF1 PPY
PRODH2 PRSS2 PZP RAB37 RAB42 RETN RPS12 S100G SAMD5 SCO2 SCT SERPINA6 SERTM1 SLAMF8 SLC13A1 SLC17A2 SLC2A2 SLC30A10 SLC34A2 SLC39A8 SLC6A13 SLC9A3 SPACA4 SPDL1 SPINK1
SPRR1B ST8SIA6 TFF2 TICAM2 TM4SF5 TMC5 TMEM213 UGT1A9 UROC1 VIL1 VTCN1 ZG16

Down-regulated or lower (188):
ACR, ACTL9, ADAM32, ADAM33, ADAMTS1, ADAMTSL2, ADGRA1, ADRA2B, AGER, AGTR2, ANKRD45, ANKUB1, ARID3C, ASGR2, ASIC2, ATCAY, BCAT1, BEST1, BTN2A2, C1QL3, CABYR, CACNG5, CALB2, CALN1, CBLN1,
CCDC24, CDK15, CFAP100, CFAP53, CHRNA5, CHRND, CHST5, CLDN22, CMTM5, CNGA2, CNGB1, CNR1, CNTN1, CNTN5, CRABP1, CSF3, CSMD1, CSRNP3, CTCFL, CXCR3, DIRAS1, DLEU7, DLX1, DLX2, DLX6,
DMC1, DNAH1, DPEP3, DRC5, DUSP2, DYNC1I1, EGR3, EPHA5, ERMAP, EYA4, FBXO32, FBXW10, FNDC4, FPR1, FREM3, GABRG3, GCM1, GDF1, GDF5, GJA8, GNAT2, GNB3, GNG8, GNRH1, GPR162,
GPR17, GPR45, GPR75, GRAP2, GRIK1, GRM7, GSC, HCN4, HDX, HHATL, HMCN2, HOXA1, HOXD3, HS3ST2, HS3ST5, HSPB3, IGSF6, IL11, IL1RAPL1, JAKMIP3, KCNJ9, KCNQ2, KY, L3MBTL1, LAX1,
LENEP, LHX1, LONRF2, LRRC18, LRRC7, MAB21L2, MAP7D2, MCHR1, MEF2B, MS4A14, MYH1, MYH2, MYH6, MYH8, NCAM2, NMUR1, NOXRED1, NPAS4, NPHP4, NPPA, NRSN1, NRSN2, NSG2, NTM, OBSCN,
OPN1SW, OPRK1, P2RX3, PCDH15, PCDHGA2, PCDHGB2, PHYHIPL, PLCD4, PLXNB3, POLN, PRR29, PRRT1, PRRT2, PSD2, RNF125, RNF207, RSPH10B, RTN4RL2, RYR3, SAMD11, SAMD15, SEMA6C, SERP2, SLC12A3, SLC22A12,
SLC22A13, SLC25A43, SLC6A15, SLC6A5, SMIM17, SNAP91, SPAG8, SPEM1, SPNS3, SPSB1, ST6GALNAC5, STRA8, SYNDIG1L, SYT1, SYT4, TARM1, TAS1R1, THPO, TLL2, TLR8, TLX2, TMEM178B, TPH2, TPO, TRHR,
TRPC7, TSSK6, TUB, UBE2QL1, VGLL2, VPS37D, VWA3A, VWA5B1, VWC2, ZBED6, ZBTB16, ZCCHC18, ZMYND12

Study: GSE149468
